CPSF6 Binding Sites In MEFs From Mbnl1/2 KO Myotonic Dystrophy Mice Vs WT Mice GSE60487
Homo sapiens, Enrichr library HDSigDB Human 2021

Study: GSE60487
Set type: gene signatures collected for Huntington's disease research
Resource: https://www.hdinhd.org/

Genes (439):
ABRAXAS2, ACTA2, ADAM19, ADAMTS1, ADAR, ADGRL1, ADRA1D, AEBP1, AFAP1, AGRN, AHNAK2, AKAP11, AKAP12, ALX1, ALX4, AMOTL2, ANGEL2, ANGPTL2, ANKH, ANKRD12, ANO6, APOL1, APOL2, APOL3, APOL4,
APOL6, APP, APPBP2, ARHGAP11A, ARMCX4, ARSJ, ASF1B, ATP13A3, ATP6AP1, AXL, B3GNT2, B4GALT5, BIRC8, BST2, BUD31, CADM1, CARHSP1, CARMN, CAV1, CAVIN2, CBX5, CCDC50, CCDC6, CCDC80, CCNG1,
CD248, CD2AP, CD81, CDH11, CDH13, CDIP1, CDK17, CEBPD, CELSR2, CENPU, CEP250, CEP70, CEP89, CHST1, CHST7, CLIP2, CLMN, CLUH, CNEP1R1, CNOT12, COL12A1, COL1A1, COL3A1, COL5A1, COL5A2,
COL6A3, COL8A2, COPS7A, CPSF6, CPT1A, CREBBP, CREBRF, CRTAP, CSGALNACT2, CSPG4, CTHRC1, CUX1, CXCL5, CXCL6, DAB2, DAZAP2, DEGS2, DEK, DGUOK, DHX30, DKK2, DMPK, DNASE2, DNTTIP2, DOCK3,
DSEL, DYRK1A, DYSF, ECD, EFEMP2, EHBP1L1, EI24, EIF4G1, ELAVL1, ELF2, ELMO3, EML4, EML5, EMP1, ENO1, EPAS1, EPB41L3, ERCC5, EVC, EXOC6B, FARP2, FAS, FAT4, FBLN2, FBN1,
FBN2, FHL1, FLNB, FLT1, FLT4, FMOD, FN1, FNBP1, FOSL2, FOXP1, FOXP2, FUBP1, FZD4, GAS1, GASK1B, GET4, GINS2, GJA1, GLB1L, GLIS3, GLOD4, GSPT1, HACD4, HAUS6, HAUS8,
HELZ2, HIC1, HIP1, HIVEP2, HOXA10, HOXA9, HOXB4, HOXB5, HOXB6, HOXC6, HOXD13, HRAS, HSPG2, HUNK, IBTK, IFI44, IFIT1, IFIT1B, IFIT3, IFITM1, IFITM2, IFITM3, IFT172, IGFBP5, IL33R,
IL6ST, INKA2, INPP5B, IRGM, ITM2B, KDM6A, KIF1C, KIF2A, KLHDC2, LAMA5, LAP3, LARP4, LARS2, LDLRAD4, LGALS3BP, LHX9, LIFR, LONP1, LOXL1, LPAR3, LRP1, LRP6, LRRC75B, LSG1, LSP1,
LTBP3, LYPD6, MACIR, MAGI1, MAML3, MAP4, MAPK8IP1, MATR3, MEG3, MEG8, MET, MIB1, MIR214, MKI67, MME, MNDA, MOV10, MSH5, MT-TE, MUC6, MUTYH, MX1, MX2, MYH9, NAA15,
NBDY, NCK1, NCOA3, NEAT1, NECAP1, NEURL1B, NFATC4, NFIX, NISCH, NMT2, NOCT, NOTCH3, NR4A2, NRP1, NUBP1, NUDT13, OAS1, OAS2, OASL2P, OLFML2A, OLFML2B, OTULIN, P2RX4, PARP9, PAX3,
PBX3, PBXIP1, PC, PCDH7, PDIK1L, PHLDB1, PI4KB, PITX2, PKD1, PKN1, PLCE1, PLCXD2, PLEC, PLEKHG2, PLEKHO2, PLOD2, PLPP3, PLXNA2, PLXND1, PML, PODN, POLB, PPAN, PPAN-P2RY11, PPM1E,
PPP1R16A, PPP2CA, PRICKLE3, PRKD3, PSMC5, PSME2, PTGIS, PTOV1, PTP4A3, PTPRJ, PTPRZ1, PTX3, PURA, PYHIN1, QKI, QSOX1, RAB5C, RACK1, RB1CC1, RCC2, RFWD3, RHNO1, RICTOR, RMND1, RMRP,
RND3, RNF123, RNF150, RNF19B, RNF213, RNF31, RNPS1, RNU11, RNY1, RORB, RPAP3, RPPH1, RSAD2, RSPO2, RUNX3, SCAF1, SCARB1, SCARB2, SCRN1, SDC1, SDF2, SEC62, SEMA3D, SEMA4B, SERPINE1,
SERPINH1, SETD1B, SETD3, SFRP2, SFT2D1, SH3D19, SIX2, SKIL, SLC24A3, SLC25A46, SLC2A12, SLC30A4, SLC31A1, SLC35A3, SLC35E4, SLC3A2, SLC8A1, SLC9A6, SLCO2A1, SLF2, SLFN11, SLFN13, SLX4, SMC4, SMG7,
SNAP23, SNED1, SNORA64, SNX27, SORBS2, SOX4, SPARC, SPEG, SPTBN1, SPTSSA, SRC, SRCAP, SRSF3, STAT1, STAT2, STMN1, STX17, STXBP1, SUGP2, SUGT1, SULF1, SULF2, SYNE2, SYNPO, TBX15,
TCOF1, TEF, TENM3, TENT4B, TERF2, TFAP2A, TGFBR2, TGFBR3, THBS1, THBS2, TIA1, TIMP2, TIMP3, TLN1, TLN2, TMEM109, TMEM250, TMPO, TNFRSF12A, TNRC18, TNS3, TOP2A, TPM1, TRIM25, TRIM32,
TRIM34, TRPS1, TSC22D2, TSPAN4, TTC3, TUBA1A, TUBA1B, TUBA4A, U2SURP, UBA52, UBA7, UBXN7, UNC5B, USP10, USP14, USP36, USP6NL, USP7, UTY, VARS1, VPS35, WDPCP, XIAP, XPO4, XPR1,
YY1, ZBTB1, ZC3H4, ZC3H6, ZC3H7A, ZCCHC24, ZEB1, ZFHX4, ZFP36L2, ZMAT3, ZMIZ1, ZNF148, ZNF462, ZNF512B
